Set: AC-37-OZ52_0.1uM
Species: Homo sapiens
Database: Harmonizome dataset NIBR DRUG-seq U2OS MoA Box Gene Expression Profiles
Description: Dose=0.1uM, 8-(2-Chloro-6-fluoro-3,5-dimethoxyphenyl)-N-(5-((4-ethylpiperazin-1-yl)methyl)pyridin-2-yl)quinoxaline-5-carboxamide, FGFR3 gene inhibitor targeting FGFR3 (Novartis, 44513533)
Link: https://pubchem.ncbi.nlm.nih.gov/compound/44513533
Set type: drug perturbation
Association: gene-drug perturbation associations by differential expression of gene following drug perturbation
Measurement: gene expression by RNA-seq

Increased expression (76):
- HSPB1 (heat shock protein family B (small) member 1)
- KRT17 (keratin 17)
- S100A10 (S100 calcium binding protein A10)
- ANXA2 (annexin A2)
- UBC (ubiquitin C)
- CRYAB (crystallin alpha B)
- RPLP2 (ribosomal protein lateral stalk subunit P2)
- SERF2 (small EDRK-rich factor 2)
- C19orf33 (chromosome 19 open reading frame 33)
- TPI1 (triosephosphate isomerase 1)
- PHGDH (phosphoglycerate dehydrogenase)
- SELENOM (selenoprotein M)
- RPL37 (ribosomal protein L37)
- TAGLN (transgelin)
- RPLP1 (ribosomal protein lateral stalk subunit P1)
- FAU (FAU ubiquitin like and ribosomal protein S30 fusion)
- VPS28 (VPS28 subunit of ESCRT-I)
- TMSB10 (thymosin beta 10)
- STMN1 (stathmin 1)
- EDN2 (endothelin 2)
- ROMO1 (reactive oxygen species modulator 1)
- PHPT1 (phosphohistidine phosphatase 1)
- NAA38 (N-alpha-acetyltransferase 38, NatC auxiliary subunit)
- PRDX5 (peroxiredoxin 5)
- TNNI3 (troponin I3, cardiac type)
- GSTP1 (glutathione S-transferase pi 1)
- RABAC1 (Rab acceptor 1)
- PDXK (pyridoxal kinase)
- BLVRB (biliverdin reductase B)
- MFAP2 (microfibril associated protein 2)
- LAGE3 (L antigen family member 3)
- COX6B1 (cytochrome c oxidase subunit 6B1)
- RPL38 (ribosomal protein L38)
- MZT2B (mitotic spindle organizing protein 2B)
- MVP (major vault protein)
- COX7A2 (cytochrome c oxidase subunit 7A2)
- KRT8 (keratin 8)
- MZT2A (mitotic spindle organizing protein 2A)
- NDUFB11 (NADH:ubiquinone oxidoreductase subunit B11)
- SNRPD2 (small nuclear ribonucleoprotein D2 polypeptide)
- S100A2 (S100 calcium binding protein A2)
- C1orf198 (chromosome 1 open reading frame 198)
- ID3 (inhibitor of DNA binding 3)
- SCAND1 (SCAN domain containing 1)
- UQCR10 (ubiquinol-cytochrome c reductase, complex III subunit X)
- FES (FES proto-oncogene, tyrosine kinase)
- MYL12B (myosin light chain 12B)
- GAPDH (glyceraldehyde-3-phosphate dehydrogenase)
- CLU (clusterin)
- COMTD1 (catechol-O-methyltransferase domain containing 1)
- RPS21 (ribosomal protein S21)
- PDLIM1 (PDZ and LIM domain 1)
- RPS29 (ribosomal protein S29)
- MAST3 (microtubule associated serine/threonine kinase 3)
- NDUFA11 (NADH:ubiquinone oxidoreductase subunit A11)
- UBB (ubiquitin B)
- HCFC1R1 (host cell factor C1 regulator 1)
- SSR4 (signal sequence receptor subunit 4)
- CENPX (centromere protein X)
- MAGED2 (MAGE family member D2)
- UFD1 (ubiquitin recognition factor in ER associated degradation 1)
- RPS15 (ribosomal protein S15)
- RPL35 (ribosomal protein L35)
- ATOX1 (antioxidant 1 copper chaperone)
- RPS10 (ribosomal protein S10)
- UQCR11 (ubiquinol-cytochrome c reductase, complex III subunit XI)
- RPS19 (ribosomal protein S19)
- CARHSP1 (calcium regulated heat stable protein 1)
- MIEN1 (migration and invasion enhancer 1)
- NDUFA9 (NADH:ubiquinone oxidoreductase subunit A9)
- BOLA2B (bolA family member 2B)
- LAMTOR4 (late endosomal/lysosomal adaptor, MAPK and MTOR activator 4)
- COX6A1 (cytochrome c oxidase subunit 6A1)
- MGST3 (microsomal glutathione S-transferase 3)
- ATP5MF (ATP synthase membrane subunit f)
- BMP1 (bone morphogenetic protein 1)

Decreased expression (34):
- RPL11 (ribosomal protein L11)
- NFKBIA (NFKB inhibitor alpha)
- RXYLT1 (ribitol xylosyltransferase 1)
- LRRC37B (leucine rich repeat containing 37B)
- MYEOV (myeloma overexpressed)
- SAV1 (salvador family WW domain containing protein 1)
- COTL1 (coactosin like F-actin binding protein 1)
- MYL6 (myosin light chain 6)
- IL18 (interleukin 18)
- HRNR (hornerin)
- UBAP2 (ubiquitin associated protein 2)
- RPS14 (ribosomal protein S14)
- RBPJ (recombination signal binding protein for immunoglobulin kappa J region)
- CMTM3 (CKLF like MARVEL transmembrane domain containing 3)
- MCM3 (minichromosome maintenance complex component 3)
- SPG21 (SPG21 abhydrolase domain containing, maspardin)
- ATXN2 (ataxin 2)
- EPHA2 (EPH receptor A2)
- FHL2 (four and a half LIM domains 2)
- ITGB5 (integrin subunit beta 5)
- NUDT19 (nudix hydrolase 19)
- DCBLD2 (discoidin, CUB and LCCL domain containing 2)
- ZBED11 (zinc finger BED-type containing 11)
- ZFP64 (ZFP64 zinc finger protein)
- DCP1A (decapping mRNA 1A)
- ALDH9A1 (aldehyde dehydrogenase 9 family member A1)
- MICAL2 (microtubule associated monooxygenase, calponin and LIM domain containing 2)
- ACO1 (aconitase 1)
- MCAM (melanoma cell adhesion molecule)
- TOR1B (torsin family 1 member B)
- TARDBP (TAR DNA binding protein)
- METTL8 (methyltransferase 8, tRNA N3-cytidine)
- TGM2 (transglutaminase 2)
- TAFA5 (TAFA chemokine like family member 5)
